Organism: Homo sapiens
Source: Harmonizome dataset CM4AI KOLF21J CRISPRi Gene Perturbation Atlas
Set type: gene perturbation
Association: gene-gene perturbation associations by differential expression of gene A following perturbation of gene B
Measurement: gene expression by RNA-seq

Increased expression (213):
CER1, ADAT3, VAV1, OR6A2, CD68, PSCA, PF4V1, TGM4, LRRC72, IL40, SERTM1, TDRD10, HKDC1, CNTFR, GLIPR1L2, NEUROD2, LRRC61, TMEM132C, CNGB1, ITPRID1, FAM209B, ESPNL, GPR149, ATOH1, RSPH10B2,
FGD2, SLC22A10, IRAK3, NPSR1, LAPTM5, CNTNAP4, CST11, HGD, RRAD, CCL5, C8orf48, OR10A6, CDH6, SIGLEC9, UNC45B, LOC105378220, MYO16, GJB5, B3GNT6, TREML2, HBZ, SPINK13, C1GALT1C1L, CX3CR1, LRRC10B,
CAPS, PCDH8, ABCG5, RFPL3, MS4A18, PTGER1, PCDHA7, LOC124901449, TAS2R60, AANAT, HBG2, MYH6, TRPC7, MGAT4D, DUSP8, ANO3, UNC93A, PTH1R, DDC, SPMAP2L, ZC3H11C, DEUP1, GARIN1A, CFAP141, LOC112694756,
H3-5, H1-6, RDH8, SPATA22, GOLGA7B, MSX2, UROC1, OR51B2, IL31RA, TNFRSF18, TNFRSF14, CLDN5, C1orf162, TLR7, PGC, HTR3C, NPIPB7, FRK, C9, C7orf57, MYOG, KLRF1, SLC9A2, CFAP99, NMUR1,
AQP7, MS4A7, CLEC4D, LOC102723971, RBMXL2, PRND, AGR2, OR52N4, PRPH, C9orf57, MC5R, C5AR2, TG, PRR23A, EVPLL, WNT7A, QNG1, CEBPE, PTF1A, RNASE11, CPA2, LRRC46, FNDC9, APOD, TIGIT,
TRIM50, MCIDAS, KRTAP21-2, ERP27, NT5C1A, NLRP6, NLRP8, CACNG7, ZC3H11B, CD226, R3HDML, KRTAP13-4, NRSN1, WNT10B, LMX1B, ERAP2, SPAG6, ZNF831, GOLGA8N, IGFBP7, CHRDL2, CISH, SLC38A8, CSDC2, DCN,
LY6G6D, SLC25A34, THEM5, TEX36, INSL4, ANXA1, SSX3, TYR, CD48, SVOPL, M6PR, TLR5, BTBD8, SLC27A3, PPP1R2, MYO3A, INO80, INKA2, MEPCE, NREP, COG4, TRIM66, LHFPL6, ZNF292, CD164,
KLK6, HEATR9, ITGB1BP2, PBXIP1, CXorf58, PHF13, BTBD3, CSPG4, KCNH3, GON7, GSTT2, LAMP5, CBX5, ARL9, NOVA1, TAS2R4, RABL2B, SLC41A2, TRIM72, R3HCC1L, GRK7, KIN, POTEJ, PROZ, RTN4R,
TGIF2, FAM161A, RIPK1, POLR2C, RNF149, ART5, ALDH16A1, RBPMS2, KCNB1, JAKMIP3, TANGO6, BRWD1, TEKT3

Decreased expression (76):
- KLK4 (kallikrein related peptidase 4)
- CCDC184 (coiled-coil domain containing 184)
- SPAAR (small regulatory polypeptide of amino acid response)
- LHX6 (LIM homeobox 6)
- SLC11A1 (solute carrier family 11 member 1)
- THEM6 (thioesterase superfamily member 6)
- CPZ (carboxypeptidase Z)
- STK11IP (serine/threonine kinase 11 interacting protein)
- ADORA1 (adenosine A1 receptor)
- TAS2R19 (taste 2 receptor member 19)
- KCNV1 (potassium voltage-gated channel modifier subfamily V member 1)
- GJB3 (gap junction protein beta 3)
- MRPL41 (mitochondrial ribosomal protein L41)
- CLEC20A (C-type lectin domain containing 20A)
- CCN3 (cellular communication network factor 3)
- YIPF7 (Yip1 domain family member 7)
- C1QTNF1 (C1q and TNF related 1)
- FAIM2 (Fas apoptotic inhibitory molecule 2)
- CCDC17 (coiled-coil domain containing 17)
- SYCP1 (synaptonemal complex protein 1)
- CIMAP2 (ciliary microtubule associated protein 2)
- ZNF703 (zinc finger protein 703)
- EYA4 (EYA transcriptional coactivator and phosphatase 4)
- CYSRT1 (cysteine rich tail 1)
- FNIP1 (folliculin interacting protein 1)
- CCDC6 (coiled-coil domain containing 6)
- CSRP2 (cysteine and glycine rich protein 2)
- ZMIZ1 (zinc finger MIZ-type containing 1)
- ACSF3 (acyl-CoA synthetase family member 3)
- CCDC78 (coiled-coil domain containing 78)
- GORASP1 (golgi reassembly stacking protein 1)
- SAMD1 (sterile alpha motif domain containing 1)
- TPD52L2 (TPD52 like 2)
- GYPE (glycophorin E (MNS blood group))
- GPALPP1 (GPALPP motifs containing 1)
- MCF2L2 (MCF.2 cell line derived transforming sequence-like 2)
- C19orf84 (chromosome 19 open reading frame 84)
- HNRNPA1L2 (heterogeneous nuclear ribonucleoprotein A1 like 2)
- RASSF10 (Ras association domain family member 10)
- ARSI (arylsulfatase family member I)
- GBX1 (gastrulation brain homeobox 1)
- GOLGA6L10 (golgin A6 family like 10)
- ISY1 (ISY1 spliceosome associated protein)
- CDKN1B (cyclin dependent kinase inhibitor 1B)
- PRRT3 (proline rich transmembrane protein 3)
- CAMK1D (calcium/calmodulin dependent protein kinase ID)
- NMRK1 (nicotinamide riboside kinase 1)
- CNPPD1 (cyclin Pas1/PHO80 domain containing 1)
- PCDHGC3 (protocadherin gamma subfamily C, 3)
- ZNF146 (zinc finger protein 146)
- CD200R1 (CD200 receptor 1)
- SLC35A1 (solute carrier family 35 member A1)
- C17orf100 (chromosome 17 open reading frame 100)
- DCLK3 (doublecortin like kinase 3)
- PIAS4 (protein inhibitor of activated STAT 4)
- CALCA (calcitonin related polypeptide alpha)
- LHX8 (LIM homeobox 8)
- ACSS1 (acyl-CoA synthetase short chain family member 1)
- TMEM255A (transmembrane protein 255A)
- ABCB5 (ATP binding cassette subfamily B member 5)
- TP63 (tumor protein p63)
- GRSF1 (G-rich RNA sequence binding factor 1)
- METTL25B (methyltransferase like 25B)
- GLMP (glycosylated lysosomal membrane protein)
- ZFP36L2 (ZFP36 like 2 zinc finger CCCH-type)
- RPS24 (ribosomal protein S24)
- GFPT2 (glutamine--fructose-6-phosphate transaminase 2)
- KHDC1 (KH domain containing 1)
- PGD (phosphogluconate dehydrogenase)
- RPA3 (replication protein A3)
- EFCAB11 (EF-hand calcium binding domain 11)
- TRNP1 (TMF1 regulated nuclear protein 1)
- ZNF620 (zinc finger protein 620)
- FLNB (filamin B)
- ATP2A2 (ATPase sarcoplasmic/endoplasmic reticulum Ca2+ transporting 2)
- ZNF607 (zinc finger protein 607)

Gene set: ADM5
adrenomedullin 5 (putative).  (NCBI Entrez Gene Database, 199800)
